Gene list: GSE166315 1 V 3 DOCETAXEL MOUSE
Species: Mus musculus
Database: Enrichr library RummaGEO DrugPerturbations 2025
Study: GSE166315
Set type: genes differentially expressed after treatment with a drug or compound
Resource: https://rummageo.com/

Up-regulated or higher (16):
Abca1, Ace, Btg2, Col6a1, Cyp26b1, Irf7, Itm2b, Kdm7a, Mxd4, Nlrp10, Notch1, Parp14, Rgs2, Rnase4, Scara5, Vsir
